# GSE101537 p300-KO Mm Islet

Organism: Homo sapiens
Source: Enrichr library Diabetes Perturbations GEO 2022
Set type: genes differentially expressed in disease samples or models against controls
Resource: https://appyters.maayanlab.cloud/#/Gene_Expression_T2D_Signatures

Up-regulated or higher (165):
A1CF, ABCC12, ABCG2, ABHD16B, ACOT12, ADGRB3, ADORA3, ADRB1, ALB, ALDOB, ANG, ANKRD34B, ANKRD34C, ANKS4B, AOX1, APOA5, APOB, APOF, AQP4, AQP7, ASB11, ASB9, ASCL1, B3GALT1, B3GNT6,
B4GALNT3, BCHE, BCO1, BHMT, BMPR1B, C8B, CAPN8, CD3D, CDH7, CDH9, CDHR2, CFAP263, CFAP44, CHST9, CIB3, CLDN1, CNGA1, CNR1, CNTN4, CNTNAP4, CPB2, CSN2, CSN3, DAPL1, DCT,
DGKB, DLGAP1, DLGAP2, DNAH11, DOK5, DOK7, DPP4, DPYS, DSC1, ENPEP, EPHA7, EYA1, F2, FAM135B, FGB, FGF14, FSTL5, GABRA1, GALNT13, GALNT18, GATM, GCNT1, GFRA3, GLRA1, GNAI1,
GNAT3, GPA33, GPR119, GRM1, GRPR, GSTM3, GUCY2C, HAPLN1, HOXC8, INPP4B, ITGB8, ITIH1, ITPR2, KCNIP4, KCNJ12, KCNJ3, KCNJ5, KCTD16, KCTD8, KLHL14, KRT80, KYNU, LAD1, LGI1, LINGO3,
LMO1, LRRTM4, LUZP2, LYVE1, MLPH, MORC1, MSLN, MYH1, MYO15B, NCKAP5, NMRK2, NPNT, NR1I2, NRCAM, NYAP2, OLFM4, PAX8, PCP4, PDE3A, PDZRN4, PET117, PGM5, PIGR, PLPPR5, PPARGC1A,
PPP1R17, PPP1R42, PRDM14, PRKG2, RAD51AP2, RIT2, RUNX1T1, SACK1B, SEMA3E, SERPINA7, SERPIND1, SGCZ, SLC14A2, SLC5A9, SOX5, SPACA1, SPOCK3, ST6GAL2, STXBP6, SULT1B1, SULT1C2, TDO2, TENM1, TFAP2A, TFF3,
TH, TIPE3, TMEM182, TMIGD3, TMPRSS4, TNFRSF11B, TRPA1, TRPC4, TSPAN8, TULP1, UGT1A1, UGT1A9, WDR49, WEE2, WIF1

Down-regulated or lower (197):
ABCG4, ACE, ACR, ADAMDEC1, ANGPTL1, ANXA8, ARHGAP36, ARSI, ATG9B, ATP2C2, B3GNT7, BDKRB1, BGN, BMPER, BOK, C1QTNF2, C1QTNF3, C1QTNF5, C3, C7, CAMP, CCDC69, CCDC80, CCL11, CCL4,
CCL7, CCL8, CD19, CD248, CD5L, CD79B, CDH15, CDH24, CHAD, CHRDL1, CILP2, CLCF1, CLEC3B, CMTM7, CMTM8, COL1A1, COL1A2, COL2A1, COL3A1, COL5A1, COL6A1, COL6A2, COL6A5, COL9A2, CPXM1,
CRISPLD2, CXCL2, DBH, DCN, DDI2, DERL3, DPEP1, DPT, DPYSL4, DSC3, DUOX2, DZIP1, EBF4, EFEMP1, EFNA4, EFS, ELAVL3, EPN3, ETV4, FANCD2OS, FBLN1, FBLN2, FIBIN, FMOD, FN1,
FNDC1, FOXN1, FOXQ1, FRMD7, GABRP, GAD2, GAS1, GDF10, GFPT2, GHRL, GJB3, GPC2, GPR152, GRP, GSTA1, HMCN2, HSD11B1, HSPA1A, HSPA1B, HTRA3, IFNLR1, IGFBP6, IL10, INMT, IRF4,
IRS4, ISLR, ITGA11, ITGB4, ITM2A, KCNA7, KIF26B, KRT17, LENEP, LOX, LOXL1, LTF, LTK, LUM, LY6G5B, MARCO, MCEMP1, MEFV, MFAP4, MFAP5, MMP11, MMP2, MMP3, MMP7, MRC2,
MYF5, MYOC, NANP, NMNAT2, NPAS4, NPY, NRL, OGN, PCDHB8, PCDHB9, PF4, PI16, PKDREJ, PLCH2, PLEKHF1, PPBP, PRELP, PRG3, PRG4, PRND, PRRT2, PRSS3, PTX3, RAB33A, RARRES2,
RASL10B, REG3A, REG3G, RNF208, RPS12, S100A14, S100A8, S100A9, SARDH, SCARA5, SCTR, SELE, SERPINF1, SFRP4, SH3GL3, SHD, SHISA7, SLAMF8, SLC10A6, SLC16A8, SLC22A13, SLC30A2, SLC51A, SMCO4, SMOC2,
SPEG, SVEP1, SYNDIG1, TBX20, THBS2, THBS4, TIMD4, TMEM221, TNF, TNFAIP6, TNXB, TRPV3, TSSK4, TXK, UCHL1, UPK1A, VIP, VSTM5, VTCN1, WFDC2, WNT7B, ZXDA

Study: GSE101537
